# CPC006 PC3 24H-curcumin-48.0

Organism: Homo sapiens
Source: Enrichr library LINCS L1000 Chem Pert
Set type: genes differentially expressed after treatment with a drug or compound
Resource: https://clue.io/

Up-regulated or higher (177):
ABCD3, ACAA2, ACD, ADARB1, ADH5, AKAP8L, AKAP9, ALDH18A1, ANGPT2, AOX1, AP1S1, AP2S1, APOE, APOOL, ARHGAP12, ARHGEF6, ARID1A, ATP5F1D, ATP5MJ, ATP6V0C, BBX, BRCA2, BTD, C11orf71, C21orf91,
C2CD2L, C5, CAPZA2, CCDC25, CCDC59, CCND1, CCND2, CD44, CDC14B, CDC42, CDIPT, CEP104, CHAC1, CLCNKB, COPZ1, COX7C, CYP51A1, DDX28, DGUOK, DICER1, DNAH6, DNMT1, DTNA, DVL1, EGF,
ELF5, ENPP1, ERG, ESR1, FAM131B, FGA, FN1, FOXC2, GPR22, GRWD1, GTF2E2, H2AZ1, HAVCR1, HEMK1, HNF4G, HSP90B1, HSPG2, HSPH1, HUNK, IBTK, IDH3B, IER3IP1, IFT22, IFT81, IGHM,
IGHMBP2, INKA2, ISYNA1, ITGA2, ITGB1BP1, ITGB5, ITGB6, ITPR1, IVD, KCND3, KLHL26, LAMA1, LAMB4, LAMC3, LAP3, LUM, MAP2K2, MAP3K3, MAP3K7CL, MBNL1, MEIS3P1, MLEC, MLNR, MRM2, MT1G,
MTCL2, MTMR7, MYCBP, NBR1, NCR3, NOP14-AS1, NPAS2, NPEPL1, NPTN, NPTX1, NQO2, NR4A2, NREP, NRIP3, ODR4, OGT, OR10H2, PAGR1, PAX1, PBX1, PCNA, PDGFRA, PGGT1B, PHGDH, PKLR,
PLSCR2, PLXDC1, PLXNB2, PMEPA1, PODNL1, PPP1R14B, PRAMEF11, PRCP, PRX, PTK2B, PTMA, PTN, PTPRJ, RAB2A, RAD50, RAD51C, RFC5, RFPL2, RGS5, RHOV, RPA1, RPL18, RREB1, RTN3, SERPINB13,
SFRP1, SMYD3, SORBS1, SPINK2, ST8SIA3, SUV39H1, TAF1A, TAF4, TBC1D1, TGFB2, TGM2, TMEM97, TMPRSS3, TRPM3, TSKU, UBE2C, UBQLN2, WASHC3, WNT7A, WSB1, WSB2, YME1L1, ZNF10, ZNF512B, ZNF586,
ZNF91, ZWILCH

Down-regulated or lower (242):
AASDHPPT, ABCC6, ABCD1, ABCG1, ABHD17A, ACAT1, ACOX1, ACSBG1, ACTB, ADAR, ADGRG1, ADGRL4, ADK, ADO, ADPRH, AFM, AGGF1, AGRN, AICDA, AIF1, AKR1C1, AKT3, ALDH5A1, ALDH7A1, AMACR,
AMBN, ANAPC5, APOA1, APPBP2, ARHGAP25, ARHGEF7, ARID3B, ASB1, ATF6, ATIC, ATP5MG, ATP5MJ, ATP6V1F, ATXN7L1, AURKA, AZI2, BABAM2, BAIAP2, BARD1, BBS10, BCAT1, BCAT2, BCL2L1, BHLHE40, BLMH,
BLOC1S1, BMP7, BMPR1A, BNIP3L, BRCA2, BRF1, BUB1, C1GALT1, C2, CACNA1I, CACNB1, CALCB, CALD1, CAPNS1, CAPRIN1, CARD10, CARMIL1, CASP10, CASP3, CCDC121, CCDC22, CCDC28B, CCDC33, CCDC40, CCL20,
CCL5, CCN2, CD33, CD3G, CD47, CD63, CD86, CDC37, CDC42, CDK14, CDK6, CENPM, CES3, CHD4, CHIC2, CHM, CHN2, CHRNA5, CHST3, CISD1, CLINT1, CLXN, COCH, COL4A6, COL5A1,
COPB2, CPNE1, CPS1, CPSF1, CRISP1, CROCCP3, CSF2RA, CSH1, CSNK1A1, CSNK2A1, CSPG4, CSTF1, CTAG2, CTSD, CTSE, CTSH, CTTN, CUL4A, CUL4B, CYB5R4, CYP17A1, CYP3A43, CYP3A7, DAB1, DAG1,
DAZAP2, DBP, DCAF8, DCPS, DDB2, DDX3X, DEGS1, DENR, DEPDC5, DHX9, DIAPH1, DIRAS3, DLEC1, DNAJC2, DUSP3, EFCAB14, EGFR, EID1, EIF1B, ELAVL1, ELK4, EPB41L1, ERAP1, ETS2, EVC,
EXO5, EYA2, FAN1, FBXO11, FCER2, FCGBP, FDFT1, FOXO4, GABRP, GAP43, GAPVD1, GDPD5, GFPT1, GHRHR, GK, GNA12, GNB1L, GOLGA7, GOLPH3, GOSR2, GPATCH1, GPD2, GRM1, GRM4, H3C8,
HAND2, HBD, HCN2, HDAC3, HDLBP, HES1, HESX1, HFE, HGF, HNRNPH3, HOXD10, HSD17B12, IL1B, ITGBL1, JADE2, JMJD6, KIF14, LINC01558, LIPA, LSR, LYN, LYRM1, MAMLD1, MAPKAPK2, MFSD1,
MSH6, MTERF3, MUC1, MVB12B, MYO10, MYRF, NENF, NR2E1, NRAS, NRSN2, NUS1P3, PCM1, PGRMC1, PIK3R4, PLA2G15, POU3F2, PPARG, PPAT, PPP1R17, PPP4C, PSME2, PUM2, PYGO1, RAB27A, RAC2,
RAI14, RECK, RRN3, RUVBL1, RXYLT1, SEC61A2, SLF2, SNTB2, STAT3, SYPL1, TEX264, TMCO1, TP53BP1, USP6NL, VAPB, VAT1, WASF3
